Organism: Homo sapiens
Source: Enrichr library L1000 Kinase and GPCR Perturbations
Set type: genes differentially expressed after knockdown, knockout, mutation or overexpression of the named gene
Resource: https://clue.io/

Up-regulated or higher (300):
PPBPP2 FLJ21369 MTRF1L CTCF KRTAP4-7 NPVF ZNF324 DCLK2 ZNF80 ADCY10 CHRNA6 TPT1 MOS CFAP46 NFKBIB PSMD12 HRAS APBA3 KAZN MAGIX USPL1 COLQ ANKLE2 HBB TSKS
SNX29 ZNF263 POM121L9P GPAA1 MTNR1B UGP2 ZBTB33 TAS2R13 ARHGEF10 CCDC70 INSL5 KLHL18 MTF1 TDG MYCN PPIEL FAT2 HTR1F COL4A3 LAMB4 DCHS2 GNG13 ACTA2 FBXO4 CD248
MTSS1 EEF2 ATG4A KIF17 RAG2 SPACA9 LOC647070 ZNF668 LOC100127886 MGC13053 BPESC1 ARIH2 NR2F6 GPR135 PSMD9 ESRRB CDKAL1 KRT33A AFF2 ADAM30 ADRA1A GARNL3 HLA-DRB4 KRT31 MVB12B
DGCR5 ZNF221 JMJD6 TTC4 MAU2 TAF5L TP53AIP1 ZNF473 IFNA14 F2RL3 SMG7-AS1 GFOD3P PPP6C PIGA BRDT MCCC1 ALX3 TP73 H2BC3 MSRA LOC100130354 NLRP3 CAPN11 NRDE2 CACNA1B
KMT2D ESR2 FNDC11 KRTAP2-4 HERC2P3 TBC1D19 BAP1 ATR ZNF235 NOX3 LOC100129648 URB1 VWA7 FETUB ACKR5 GCKR NFE2L2 LOC257152 LCAT CYLC1 SPO11 SLC6A2 FUT5 SNIP1 PDHA2
PCDH11X RXFP3 IPPK SOX30 OR10H3 GNL3 PCDHGA8 GPR107 ZFR2 CDH15 IFNA8 GAN CHRNB4 LRRFIP2 LAMC3 EIF1 TRIM48 SNAPC4 FSCN2 EIF3E LINC00837 CCIN PLSCR2 PLA2R1 SBNO1
SLC35A2 ANKMY1 LCOR LPAL2 CYLC2 GNRHR CDKN2D TMEM115 DCAF1 ZNF343 SEMG2 FAM20B PMFBP1 VASH1 NRF1 PGK2 TRPC3 DCUN1D1 PDPK1 LDHAL6B TRIM10 UNC5C MYCNOS VENTX SPIN2A
HOXD9 SP3P KCNH4 PPFIA3 SUPT7L LRRC14 PRKACG PCSK6 RNF123 KPNA1 ADAM3A NAA60 SRRT CHPF2 H3-4 PCDHGA1 GALR1 SOCS1 SMAD5-AS1 GPR3 HS6ST1 SERPINB13 CMKLR2 POLR3D TMCO1
CIITA CT55 JHY H2BC13 TSBP1 GNRH1 EDA CPNE7 PHF7 TNP1 LOC220077 TRMT44 PAX2 OR2W1 ANKRD34C KANK3 UBE4A ENOX1 TAS2R7 RANBP10 ZNF79 MROH7 GTPBP10 FAM76A OR2B6
NPHP1 MTCL2 IL17A MICOS10P1 KCNAB3 GH2 LOC646934 ERCC4 HLA-DRB6 XPNPEP1 LRRN2 CATSPERG INSL6 RRH RPL34 CHRNA10 CARD9 GTPBP4 GUCY2F IL13 NKIRAS2 NRIP2 SCAND2P RAPGEF3 NHLH1
KIR2DL4 DVL3 MKRN2 TULP3 EIF4G2 ADNP2 FBXW10B GNL3L AAR2 ZNF280B WIZ BCL7B TNP2 OPRM1 ZNF280A CALM2 ALLC TBP SLIT3 WDR70 KRT32 PIWIL2 MCPH1 DELEC1 CA5A
GP6 ELAC1 ZDHHC14 SPATA2 PARP11 CNNM2 ELL ONECUT1 PIDD1 LINC01587 ZNF839 HMGB1 FRMD4B ZC3H7B CEP104 ATP6V0A2 EIF2B5 ARHGEF4 LINC00588 COG7 CRHR2 ZNF764 HAPLN2 EIF2S1 NOL10

Down-regulated or lower (300):
ACTG1, ADAMTS7, ADGRD2, ADGRV1, ADPRM, AFDN-DT, APAF1, APC, APOBEC1, ARHGAP28, ARMH3, ARR3, ART1, ASIC3, ASMT, ATF2, ATPAF2, B3GALT5, B3GNT4, BAIAP2L2, BAIAP3, BCO1, BRD7P3, BTD, BTG4,
C13ORF41, C2orf72, CABP5, CACNA1C, CACNA1F, CACNA1I, CACNB1, CAMK2A, CARF, CAV3, CCDC186, CCDC57, CCL25, CCNI, CCZ1, CD22, CD5, CDKL2, CEACAM4, CEMP1, CEP250, CEP41, CETN1, CFAP68, CMKLR1,
CNGB1, CNGB3, CPLANE1, CPNE3, CPNE6, CRHR1, CRYGA, CSNK1G1, CTNNA3, CYP2U1, DDI2, DDR1-DT, DENND6B, DGCR2, DMP1, DNAJC28, DOCK9, DRG2, EEF1B2, EML2, EPOR, FABP2, FAM186A, FBXO38, FGF17,
FGF23, FKBP15, FOLR2, FUT7, GABRR2, GCGR, GLRA1, GMIP, GNAT1, GNPDA1, GOLGA8G, GPATCH3, GPR176, GPR37L1, GPSM3, GRAP, GRIP2, GRK2, H2AC15, H4C13, HABP4, HCRTR1, HDAC11, HECW1, HERC4,
HIF3A, HOXA2, HRH3, HS3ST3B1, HTR1D, HTR6, HUNK, HYAL4, IGHA1, IGHG1, IHH, IL18BP, IL23A, IMPG2, IVD, KANK1, KCNA2, KCNA4, KCNA6, KCNC2, KCNJ4, KCNS1, KHDRBS2, KIAA0319, KIAA1654,
KIRREL1, KLF15, KPLCE, KRT8P12, KRTAP5-8, L3MBTL1, LINC02249, LLGL1, LMAN1L, LOC100130331, LOC100130741, LOC100131825, LOC100272228, LOC100506571, LOC100507284, LOC145678, LOC80054, LUZP4, MAGEC2, MAPK11, MAPKAPK5-AS1, MASP1, MAST2, MEAK7, MECOM,
MEF2D, MEPE, MGC4859, MRE11, MS4A2, MTMR8, MTNR1A, MUC3A, MUC8, MYL10, MYL7, MYOG, N4BP2L2-IT2, NABP1, NCKAP1, NELFA, NEUROG3, NPAT, NPPA, NPPB, NR2E3, NR6A1, NT5C, NTN3, NUMB,
OR10C1, OR12D2, OR2B2, OR2H2, OR3A2, OR7A10, OR7C2, OR7E19P, OSBPL7, PCDHB1, PDE11A, PDE6H, PDGFB, PDX1, PIGC, PIGO, PKD1L1-AS1, PLEKHA8P1, PPARA, PPP1R3A, PRAMEF10, PRSS1, PRSS23, PRY, PSD,
PTCRA, PWAR5, RAB30, RAB3IL1, RABEP1, RAD51B, RASSF8, RBBP9, RBM34, RBP3, RCC1L, REG1CP, REST, RGS6, RGS7, RNASEL, RNPEPL1, RPL12, RPL24, RPL3, RPL3L, RPS14, RUNX2, RWDD3, S100A5,
SCN2B, SEMA6C, SEPTIN11, SH3BP1, SIRT3, SIRT5, SIX5, SLC14A2, SLC15A1, SLC1A7, SLC25A4, SLC34A1, SLC66A1, SLC66A3, SMPD3, SNAPC5, SNX29P2, SOS2, SOX15, SPACA1, SPR, SRC, STAM2, SYDE1, SYN3,
SYT5, TAF1, TAOK3, TARS2, TAS2R4, TBR1, TBX1, TBX4, TCL6, TEX13A, TFF1, TFIP11, TGFB1, THAP3, TLK1, TMEM63A, TMEM94, TNFSF12, TNNI3K, TNR, TOM1L2, TRADD, TRAPPC11, TRAV8-3, TRMO,
TRPC7, TUBB7P, TXNRD2, UBE2D4, UCP1, ULBP1, ULK4, USH2A, USP22, VPS33A, VPS53, WDR55, ZFP64, ZKSCAN3, ZMYM6, ZNF197, ZNF208, ZNF236, ZNF254, ZNF287, ZNF391, ZNF484, ZNF589, ZNF646, ZNF835

Gene list: NR1D2 knockdown 96h MCF7
